CPC014 HCC515 6H-BRD-K31841256-10.0
Homo sapiens, Enrichr library LINCS L1000 Chem Pert

Set type: genes differentially expressed after treatment with a drug or compound
Resource: https://clue.io/

Up-regulated or higher (33):
KHDRBS3, CORO1A, GLRX, ADGRB1, CLCNKB, GNG5, CALM1, NFIB, STX1A, KAZN, CWH43, ERG28, OR10J1, MAU2, BRCA2, PRY, SPAG1, FZD2, PRG4, ASGR2, EYA2, PSMA7, RAD50, DNTTIP2, KAT7,
ANKRD36BP2, CDC42, APOE, CXCR3, APOC4, ATP6V0E1, CRB1, CEP104

Down-regulated or lower (66):
- EHD1 (EH domain containing 1)
- PIP4K2A (phosphatidylinositol-5-phosphate 4-kinase type 2 alpha)
- SMNDC1 (survival motor neuron domain containing 1)
- CALY (calcyon neuron specific vesicular protein)
- JPT2 (Jupiter microtubule associated homolog 2)
- HOXB8 (homeobox B8)
- MBNL1 (muscleblind like splicing regulator 1)
- AKR1B1 (aldo-keto reductase family 1 member B)
- AMDHD2 (amidohydrolase domain containing 2)
- BBX (BBX high mobility group box domain containing)
- RFC5 (replication factor C subunit 5)
- OCEL1 (occludin/ELL domain containing 1)
- LINC01565 (long independently transcribed non-coding RNA 1565)
- BBIP1 (BBSome interacting protein 1)
- BHLHE40 (basic helix-loop-helix family member e40)
- DCAF11 (DDB1 and CUL4 associated factor 11)
- ATP11A (ATPase phospholipid transporting 11A)
- SFN (stratifin)
- HSD17B12 (hydroxysteroid 17-beta dehydrogenase 12)
- CA4 (carbonic anhydrase 4)
- SH3BP5 (SH3 domain binding protein 5)
- NEU2 (neuraminidase 2)
- FAM153A (family with sequence similarity 153 member A)
- CASP10 (caspase 10)
- HLA-DMA (major histocompatibility complex, class II, DM alpha)
- REX1BD (required for excision 1-B domain containing)
- CLDN7 (claudin 7)
- CYCS (cytochrome c, somatic)
- ISYNA1 (inositol-3-phosphate synthase 1)
- FAM149B1 (family with sequence similarity 149 member B1)
- ZNF79 (zinc finger protein 79)
- ABCA6 (ATP binding cassette subfamily A member 6)
- ZNF783 (zinc finger protein 783)
- ASAP3 (ArfGAP with SH3 domain, ankyrin repeat and PH domain 3)
- HDAC6 (histone deacetylase 6)
- ARID4B (AT-rich interaction domain 4B)
- HOMER2 (homer scaffold protein 2)
- CAPN10 (calpain 10)
- CARMIL1 (capping protein regulator and myosin 1 linker 1)
- MLN (motilin)
- HOXD10 (homeobox D10)
- ARHGAP28 (Rho GTPase activating protein 28)
- PDE4DIP (phosphodiesterase 4D interacting protein)
- HNRNPAB (heterogeneous nuclear ribonucleoprotein A/B)
- ADAR (adenosine deaminase RNA specific)
- AURKA (aurora kinase A)
- PVR (PVR cell adhesion molecule)
- NALF2 (NALCN channel auxiliary factor 2)
- ZNHIT2 (zinc finger HIT-type containing 2)
- EMC7 (ER membrane protein complex subunit 7)
- ZNHIT6 (zinc finger HIT-type containing 6)
- ZNHIT3 (zinc finger HIT-type containing 3)
- DDX31 (DEAD-box helicase 31)
- ZSCAN12 (zinc finger and SCAN domain containing 12)
- IGF1R (insulin like growth factor 1 receptor)
- IPO13 (importin 13)
- ANK2 (ankyrin 2)
- AQP1 (aquaporin 1 (Colton blood group))
- PIK3R4 (phosphoinositide-3-kinase regulatory subunit 4)
- IMPDH1 (inosine monophosphate dehydrogenase 1)
- ARHGAP35 (Rho GTPase activating protein 35)
- CLINT1 (clathrin interactor 1)
- DBH (dopamine beta-hydroxylase)
- FPGS (folylpolyglutamate synthase)
- ACSBG1 (acyl-CoA synthetase bubblegum family member 1)
- EIF2B3 (eukaryotic translation initiation factor 2B subunit gamma)
